# CPC013 HCC515 6H-s1057-10.0

Organism: Homo sapiens
Source: Enrichr library LINCS L1000 Chem Pert
Set type: genes differentially expressed after treatment with a drug or compound
Resource: https://clue.io/

Up-regulated or higher (67):
AGL, AKIRIN2-AS1, AKR1A1, ALDH18A1, ALG12, AMACR, AMIGO2, AMMECR1, ANGPT2, APEH, AQP7, ARTN, ASCL1, ATG9A, ATP2B1, ATP2C1, ATP6V0A2, ATXN10, AZI2, B4GALT1, B9D2, BCL2L10, BHLHE40, C5, CA4,
CASP10, CAV1, CAV2, CCDC106, CCND1, CCND2, CDK10, CLDN7, COL1A1, CREB3L1, CST8, CYP2A6, DHRS7, ECEL1, EMC7, EPHA3, FBXL12, FMO2, FZD7, GH1, GPATCH8, GREM2, H2BC4, HDAC6, HLA-DRA,
ITGA2B, KIF2C, LMAN1, LOC220594, MPC2, NRG1, NXT1, PHKB, POLD4, PTK2B, RC3H2, SPAG7, SYK, TAF1A, TERF2IP, UTP14A, VGLL4

Down-regulated or lower (52):
- FAM53B (family with sequence similarity 53 member B)
- KCNA6 (potassium voltage-gated channel subfamily A member 6)
- IFNAR1 (interferon alpha and beta receptor subunit 1)
- NPRL3 (NPR3 like, GATOR1 complex subunit)
- TOX (thymocyte selection associated high mobility group box)
- NUP153 (nucleoporin 153)
- TLE6 (TLE family member 6, subcortical maternal complex member)
- FAM149B1 (family with sequence similarity 149 member B1)
- BAG3 (BAG cochaperone 3)
- RFC2 (replication factor C subunit 2)
- ITIH4 (inter-alpha-trypsin inhibitor heavy chain 4)
- ESRRA (estrogen related receptor alpha)
- KXD1 (KxDL motif containing 1)
- GAS2 (growth arrest specific 2)
- NPAS2 (neuronal PAS domain protein 2)
- DNAJC4 (DnaJ heat shock protein family (Hsp40) member C4)
- BUB1 (BUB1 mitotic checkpoint serine/threonine kinase)
- DNAH17 (dynein axonemal heavy chain 17)
- RBCK1 (RANBP2-type and C3HC4-type zinc finger containing 1)
- DTNA (dystrobrevin alpha)
- PPID (peptidylprolyl isomerase D)
- RNASEH2A (ribonuclease H2 subunit A)
- NCKAP1 (NCK associated protein 1)
- PNOC (prepronociceptin)
- IDH3A (isocitrate dehydrogenase (NAD(+)) 3 catalytic subunit alpha)
- CEBPZ (CCAAT enhancer binding protein zeta)
- ECPAS (Ecm29 proteasome adaptor and scaffold)
- TIMM9 (translocase of inner mitochondrial membrane 9)
- HTR2C (5-hydroxytryptamine receptor 2C)
- PPP1R14B (protein phosphatase 1 regulatory inhibitor subunit 14B)
- P2RY2 (purinergic receptor P2Y2)
- C3 (complement C3)
- NR4A3 (nuclear receptor subfamily 4 group A member 3)
- ITGB3BP (integrin subunit beta 3 binding protein)
- ADCK2 (aarF domain containing kinase 2)
- AMDHD2 (amidohydrolase domain containing 2)
- GJB3 (gap junction protein beta 3)
- GMFB (glia maturation factor beta)
- IARS2 (isoleucyl-tRNA synthetase 2, mitochondrial)
- HTR3A (5-hydroxytryptamine receptor 3A)
- NUP93 (nucleoporin 93)
- PTPRB (protein tyrosine phosphatase receptor type B)
- FGFR3 (fibroblast growth factor receptor 3)
- JAM2 (junctional adhesion molecule 2)
- BBS4 (Bardet-Biedl syndrome 4)
- CD68 (CD68 molecule)
- ITCH (itchy E3 ubiquitin protein ligase)
- CDC14B (cell division cycle 14B)
- APOBEC1 (apolipoprotein B mRNA editing enzyme catalytic subunit 1)
- P2RY14 (purinergic receptor P2Y14)
- KIAA0319L (KIAA0319 like)
- MAP4K5 (mitogen-activated protein kinase kinase kinase kinase 5)
